Organism: Homo sapiens
Source: Harmonizome dataset NIBR DRUG-seq U2OS MoA Box Gene Expression Profiles
Set type: drug perturbation
Association: gene-drug perturbation associations by differential expression of gene following drug perturbation
Measurement: gene expression by RNA-seq

Increased expression (5):
RPS29, VPS28, RPL37A, NDUFA9, RPLP2

Decreased expression (2):
RCCD1, YBX3

Gene set: CA-26-UY62_1uM
Dose=1uM, 6-(6-aminopyrimidin-4-yl)oxy-N-[3-(trifluoromethyl)phenyl]naphthalene-1-carboxamide, VEGFR-2 (FLK-1/KDR) Inhibitors targeting KDR (Novartis, 16071548)
Link: https://pubchem.ncbi.nlm.nih.gov/compound/16071548
